BRD-K42918627_GSK-2126458_PC3_24_h_0.04_um
Homo sapiens, Harmonizome dataset LINCS L1000 CMAP Signatures of Differentially Expressed Genes for Small Molecules

Set type: small molecule perturbation
Association: gene-small molecule associations by differential expression of gene following small molecule perturbation
Measurement: gene expression by L1000 assay

Increased expression (130):
1060P11.3, ABAT, ADAM10, ADAM28, ADGRG6, ADH1B, AHR, AKAP9, AMOTL2, ANK3, ANXA3, ANXA4, APOD, AREG, ATP9A, BASP1, BAZ2B, C1RL, CALCOCO1, CCN2, CCNG2, CD55, CDC42EP3, CDKN1B, CDKN2A,
CEACAM6, CFB, CPE, CTSH, DCN, DIAPH2, DUSP4, EFEMP1, EGFR, EMP1, ENPP4, ERBB2, ERBB3, ETV1, F2RL1, FABP4, FEZ1, FEZ2, FOXO4, FXYD3, GOLGA8H, GPX3, GSN, GSTM1, GSTM2,
H1-2, H2AC6, H2BC5, HNMT, HPGD, HSD17B11, IDS, IGBP1, IGFBP7, IRS2, ITGAV, ITGB5, ITPRID2, JMJD1C, JUP, KLF9, KLK11, KRT18, KRT19, KRT23, KRT7, LCN2, LGALS8, LIMCH1, LOC100272216,
MAFF, MBNL2, MEF2C, MTSS1, MVP, N4BP2L2, NEAT1, NET1, NOP53, OGT, OLFM4, P4HTM, PAN2, PDGFC, PDGFD, PDLIM5, PERP, PFDN5, PIK3IP1, PPL, PRSS23, PTGIS, RBKS, RNASE1, RNF130,
RTN2, S100A14, S100P, SCPEP1, SELENOP, SERPINB1, SERPINF1, SH3BGRL, SKAP2, SLC16A5, SLC1A1, SLC38A2, SMAD3, SPINK1, SPRED2, ST6GALNAC2, TARBP1, TBC1D8, TFPI, TIMP3, TIPARP, TM4SF1, TMC5, TNFRSF21, TNS3,
TPP1, TXNIP, VAMP8, VNN1, ZMIZ1

Decreased expression (82):
- ADM (adrenomedullin)
- AGPAT5 (1-acylglycerol-3-phosphate O-acyltransferase 5)
- AK4 (adenylate kinase 4)
- ATAD2 (ATPase family AAA domain containing 2)
- BNIP3 (BCL2 interacting protein 3)
- C3orf52 (chromosome 3 open reading frame 52)
- CCDC86 (coiled-coil domain containing 86)
- CCNE2 (cyclin E2)
- CDC25A (cell division cycle 25A)
- CDC42 (cell division cycle 42)
- CDC6 (cell division cycle 6)
- CDC7 (cell division cycle 7)
- CDK2 (cyclin dependent kinase 2)
- CENPU (centromere protein U)
- DDIT4 (DNA damage inducible transcript 4)
- DLD (dihydrolipoamide dehydrogenase)
- DTL (denticleless E3 ubiquitin protein ligase adapter)
- EIF5A (eukaryotic translation initiation factor 5A)
- ELOVL6 (ELOVL fatty acid elongase 6)
- EXO1 (exonuclease 1)
- FADS1 (fatty acid desaturase 1)
- FEN1 (flap structure-specific endonuclease 1)
- GBP1 (guanylate binding protein 1)
- GCH1 (GTP cyclohydrolase 1)
- GCLM (glutamate-cysteine ligase modifier subunit)
- GINS1 (GINS complex subunit 1)
- GINS2 (GINS complex subunit 2)
- GINS3 (GINS complex subunit 3)
- GLRX2 (glutaredoxin 2)
- H2AX (H2A.X variant histone)
- H2AZ1 (H2A.Z variant histone 1)
- HILPDA (hypoxia inducible lipid droplet associated)
- HSPA14 (heat shock protein family A (Hsp70) member 14)
- INSIG1 (insulin induced gene 1)
- LRP4 (LDL receptor related protein 4)
- LTF (lactotransferrin)
- MAD2L1 (mitotic arrest deficient 2 like 1)
- MCM10 (minichromosome maintenance 10 replication initiation factor)
- MCM2 (minichromosome maintenance complex component 2)
- MCM3 (minichromosome maintenance complex component 3)
- MCM4 (minichromosome maintenance complex component 4)
- MCM5 (minichromosome maintenance complex component 5)
- MCM6 (minichromosome maintenance complex component 6)
- MCM7 (minichromosome maintenance complex component 7)
- MELK (maternal embryonic leucine zipper kinase)
- MLLT11 (MLLT11 transcription factor 7 cofactor)
- MMP12 (matrix metallopeptidase 12)
- MRTO4 (MRT4 homolog, ribosome maturation factor)
- MYBL2 (MYB proto-oncogene like 2)
- NEFL (neurofilament light chain)
- NOP56 (NOP56 ribonucleoprotein)
- ORC6 (origin recognition complex subunit 6)
- P4HA2 (prolyl 4-hydroxylase subunit alpha 2)
- PBK (PDZ binding kinase)
- PDSS1 (decaprenyl diphosphate synthase subunit 1)
- PFKFB3 (6-phosphofructo-2-kinase/fructose-2,6-biphosphatase 3)
- PLOD2 (procollagen-lysine,2-oxoglutarate 5-dioxygenase 2)
- POLE2 (DNA polymerase epsilon 2, accessory subunit)
- POLE3 (DNA polymerase epsilon 3, accessory subunit)
- PRIM1 (DNA primase subunit 1)
- PSMC3IP (PSMC3 interacting protein)
- PSMG1 (proteasome assembly chaperone 1)
- RAD51 (RAD51 recombinase)
- RFC2 (replication factor C subunit 2)
- RFC3 (replication factor C subunit 3)
- RFC5 (replication factor C subunit 5)
- RGS1 (regulator of G protein signaling 1)
- RRM2 (ribonucleotide reductase regulatory subunit M2)
- SCARB1 (scavenger receptor class B member 1)
- SCD (stearoyl-CoA desaturase)
- SRM (spermidine synthase)
- SRSF7 (serine and arginine rich splicing factor 7)
- TFRC (transferrin receptor)
- TIMELESS (timeless circadian regulator)
- TIPIN (TIMELESS interacting protein)
- TMEM158 (transmembrane protein 158)
- TMPO (thymopoietin)
- TUBB2A (tubulin beta 2A class IIa)
- TUBG1 (tubulin gamma 1)
- TYMS (thymidylate synthetase)
- UCHL1 (ubiquitin C-terminal hydrolase L1)
- ZWINT (ZW10 interacting kinetochore protein)
